# BB-42-FF52_0.1uM

Organism: Homo sapiens
Source: Harmonizome dataset NIBR DRUG-seq U2OS MoA Box Gene Expression Profiles
Set type: drug perturbation
Association: gene-drug perturbation associations by differential expression of gene following drug perturbation
Measurement: gene expression by RNA-seq

Dose=0.1uM, Midostaurin, Flt3 (FLK2/STK1) Inhibitors;Angiogenesis Inhibitors;Inhibitors of Signal Transduction Pathways;Protein Kinase C (PKC) Inhibitors targeting FLT3, PRKCQ (Novartis, 9829523)

Increased expression (20):
- APEX1 (apurinic/apyrimidinic endodeoxyribonuclease 1)
- RPL38 (ribosomal protein L38)
- RPL31 (ribosomal protein L31)
- COX6B1 (cytochrome c oxidase subunit 6B1)
- CRYAB (crystallin alpha B)
- PPDPF (pancreatic progenitor cell differentiation and proliferation factor)
- ANAPC16 (anaphase promoting complex subunit 16)
- APRT (adenine phosphoribosyltransferase)
- RPL27A (ribosomal protein L27a)
- FAU (FAU ubiquitin like and ribosomal protein S30 fusion)
- OST4 (oligosaccharyltransferase complex subunit 4, non-catalytic)
- NDUFS5 (NADH:ubiquinone oxidoreductase subunit S5)
- RPS13 (ribosomal protein S13)
- TMSB10 (thymosin beta 10)
- ZNF410 (zinc finger protein 410)
- BEX2 (brain expressed X-linked 2)
- RPL37 (ribosomal protein L37)
- SSR4 (signal sequence receptor subunit 4)
- DDTL (D-dopachrome tautomerase like)
- RNF181 (ring finger protein 181)

Decreased expression (28):
ARF1, SHMT2, DOK7, FNBP1, FKBP4, VPS18, PRIM2, ATP6V0C, CREB3L1, SLC25A1, ANO10, HDAC1, SNTB2, TRAFD1, REXO2, WDR6, ZSWIM8, TBC1D10B, EDN2, PPM1G, PSMD3, CSTF2T, KRT75, VPS72, GOLM1,
APEX2, HDLBP, MANEAL

Link: https://pubchem.ncbi.nlm.nih.gov/compound/9829523
